Gene set: Anethole trithione_A498
Species: Homo sapiens
Database: Harmonizome dataset Tahoe Therapeutics Tahoe 100M Perturbation Atlas
Description: Anethole trithione perturbation in A498 cell line (Tahoe Therapeutics)
Set type: drug perturbation
Association: gene-drug perturbation associations by differential expression of gene following drug perturbation
Measurement: gene expression by RNA-seq

Increased expression (100):
MYH9, HSPA5, EXT1, PLEC, SPTBN1, TMSB10, HNRNPA2B1, CTBP2, HSP90B1, NAV2, ABTB2, HIVEP2, AHNAK, RNF213, FNDC3B, FUS, KCNMA1, TRIO, APOL1, SFTPA2, PALM2AKAP2, SEPTIN9, NAMPT, NDRG1, FMNL2,
TPT1, LMNA, APP, TLE4, HLA-B, HNRNPH1, CALR, YWHAZ, MDM2, SHB, KYNU, SAMD4A, INTS6, PDIA4, SMAD3, EIF4A1, ANKRD11, RRBP1, HNRNPU, CRIM1, NFE2L1, MACF1, NIBAN1, SPATS2L, PRKCA,
RAB1A, STAT1, LOXL2, AFF1, PPP1R15A, TMED9, RPL19, ZC3HAV1, PRRC2C, STAT3, SPTAN1, ZFAND3, JAK1, IQGAP1, YWHAE, DSCAM, TNIP1, ARL6IP1, SMG1, DDX5, MSN, B2M, SQSTM1, FTL, CALM2,
RPL3, PPP6R3, NAP1L1, EPAS1, RPLP2, RPS4X, GFPT2, SP100, GALNT2, UBC, UMAD1, DCBLD2, MCL1, VCP, HIPK2, TPM3, NPM1, MT2A, RPS21, RALY, EEF2, ZSWIM6, ECPAS, DNAJA1, TOP1

Decreased expression (100):
- IGFBP3 (insulin like growth factor binding protein 3)
- FRMD4A (FERM domain containing 4A)
- GPC6 (glypican 6)
- FTH1 (ferritin heavy chain 1)
- SERPINE1 (serpin family E member 1)
- POTEF (POTE ankyrin domain family member F)
- RAI14 (retinoic acid induced 14)
- CXCL8 (C-X-C motif chemokine ligand 8)
- ZFP36L1 (ZFP36 like 1 zinc finger CCCH-type)
- SPARC (secreted protein acidic and cysteine rich)
- CSF1 (colony stimulating factor 1)
- PHLDA1 (pleckstrin homology like domain family A member 1)
- RTN4 (reticulon 4)
- NRP2 (neuropilin 2)
- PTBP3 (polypyrimidine tract binding protein 3)
- ZCCHC7 (zinc finger CCHC-type containing 7)
- P3H2 (prolyl 3-hydroxylase 2)
- VCAM1 (vascular cell adhesion molecule 1)
- PLK2 (polo like kinase 2)
- DLG1 (discs large MAGUK scaffold protein 1)
- BHLHE40 (basic helix-loop-helix family member e40)
- TGFB2 (transforming growth factor beta 2)
- MYADM (myeloid associated differentiation marker)
- TNS3 (tensin 3)
- FN1 (fibronectin 1)
- TANC2 (tetratricopeptide repeat, ankyrin repeat and coiled-coil containing 2)
- TPM4 (tropomyosin 4)
- PBX1 (PBX homeobox 1)
- ADAM10 (ADAM metallopeptidase domain 10)
- ABCA1 (ATP binding cassette subfamily A member 1)
- AKR1B1 (aldo-keto reductase family 1 member B)
- P4HB (prolyl 4-hydroxylase subunit beta)
- GDF15 (growth differentiation factor 15)
- RND3 (Rho family GTPase 3)
- UGCG (UDP-glucose ceramide glucosyltransferase)
- TGFBI (transforming growth factor beta induced)
- LIMA1 (LIM domain and actin binding 1)
- NRP1 (neuropilin 1)
- MAP1B (microtubule associated protein 1B)
- CP (ceruloplasmin)
- SCD (stearoyl-CoA desaturase)
- GLIS3 (GLIS family zinc finger 3)
- PTH2R (parathyroid hormone 2 receptor)
- PRRC1 (proline rich coiled-coil 1)
- SKAP2 (src kinase associated phosphoprotein 2)
- AKAP9 (A-kinase anchoring protein 9)
- EML4 (EMAP like 4)
- UBA6 (ubiquitin like modifier activating enzyme 6)
- NFKBIA (NFKB inhibitor alpha)
- ATXN10 (ataxin 10)
- GCC2 (GRIP and coiled-coil domain containing 2)
- CD46 (CD46 molecule)
- ETV6 (ETS variant transcription factor 6)
- WDR43 (WD repeat domain 43)
- MINDY2 (MINDY lysine 48 deubiquitinase 2)
- EHBP1 (EH domain binding protein 1)
- RIPK2 (receptor interacting serine/threonine kinase 2)
- TFPI (tissue factor pathway inhibitor)
- HMGCS1 (3-hydroxy-3-methylglutaryl-CoA synthase 1)
- PREX2 (phosphatidylinositol-3,4,5-trisphosphate dependent Rac exchange factor 2)
- GRIN2B (glutamate ionotropic receptor NMDA type subunit 2B)
- PFN1 (profilin 1)
- DDX1 (DEAD-box helicase 1)
- HSPB1 (heat shock protein family B (small) member 1)
- PPP1R15B (protein phosphatase 1 regulatory subunit 15B)
- TGM2 (transglutaminase 2)
- FBXL17 (F-box and leucine rich repeat protein 17)
- PALLD (palladin, cytoskeletal associated protein)
- LGALS3BP (galectin 3 binding protein)
- SCFD2 (sec1 family domain containing 2)
- NUCB2 (nucleobindin 2)
- TRPC4 (transient receptor potential cation channel subfamily C member 4)
- OXR1 (oxidation resistance 1)
- GPRC5A (G protein-coupled receptor class C group 5 member A)
- EGR1 (early growth response 1)
- GOLGA4 (golgin A4)
- STOM (stomatin)
- UBXN4 (UBX domain protein 4)
- IBTK (inhibitor of Bruton tyrosine kinase)
- RARS1 (arginyl-tRNA synthetase 1)
- DIAPH2 (diaphanous related formin 2)
- NR3C1 (nuclear receptor subfamily 3 group C member 1)
- PLS3 (plastin 3)
- CAAP1 (caspase activity and apoptosis inhibitor 1)
- PDIA3 (protein disulfide isomerase family A member 3)
- VIRMA (vir like m6A methyltransferase associated)
- PLIN2 (perilipin 2)
- SRP54 (signal recognition particle 54)
- SEC62 (SEC62 preprotein translocation factor)
- TSPAN13 (tetraspanin 13)
- FNBP4 (formin binding protein 4)
- SRSF11 (serine and arginine rich splicing factor 11)
- ARID4B (AT-rich interaction domain 4B)
- NOTCH2 (notch receptor 2)
- TPM1 (tropomyosin 1)
- CCBE1 (collagen and calcium binding EGF domains 1)
- TMEM41B (transmembrane protein 41B)
- ELOVL5 (ELOVL fatty acid elongase 5)
- HMGA1 (high mobility group AT-hook 1)
- ADAM9 (ADAM metallopeptidase domain 9)
